# BB-75-JK26_1uM

Organism: Homo sapiens
Source: Harmonizome dataset NIBR DRUG-seq U2OS MoA Box Gene Expression Profiles
Set type: drug perturbation
Association: gene-drug perturbation associations by differential expression of gene following drug perturbation
Measurement: gene expression by RNA-seq

Dose=1uM, 2-Amino-4-{[2-(3,5-dimethyl-1h-pyrazol-1-yl)-2-oxoethyl]thio}-6-(methylthio)pyrimidine-5-carbonitrile targeting RPS6KB1, RPS6KB2, RPS6KB3 (Novartis, 11232915)

Increased expression (10):
- RPL28 (ribosomal protein L28)
- MYL6 (myosin light chain 6)
- TIMM8B (translocase of inner mitochondrial membrane 8 homolog B)
- LGALS3BP (galectin 3 binding protein)
- TNNT1 (troponin T1, slow skeletal type)
- GNG5 (G protein subunit gamma 5)
- FKBP1A (FKBP prolyl isomerase 1A)
- PIH1D1 (PIH1 domain containing 1)
- POLR2L (RNA polymerase II, I and III subunit L)
- RHOG (ras homolog family member G)

Decreased expression (3):
TP53INP2 TIMM22 ATF6

Link: https://pubchem.ncbi.nlm.nih.gov/compound/11232915
